Organism: Homo sapiens
Source: Enrichr library Table Mining of CRISPR Studies
Set type: hits from tables of published CRISPR screens

Genes (19):
CARD9 FLG HIF1A IL10 IL12B IL23R IL27 LRRK2 LTA MRC1 NCKIPSD PRKN RAB32 RIPK2 SLC29A3 TLR1 TLR2 TNF TYK2

Gene list: Replicated leprosy status evidence functional, PMC6062607 (Table1)
Study: PMC6062607
